Organism: Homo sapiens
Source: CM4AI KOLF21J CRISPRi Gene Perturbation Atlas, Harmonizome

Up-regulated genes (226):
AADACL4, ABCA6, ABI3BP, ADCY8, AGBL4, AGTR1, ALKAL1, ALOX15B, AMN, AQP1, ARHGDIG, ARL15, ASAH2, ASIC5, ATOH7, AWAT1, AXDND1, B3GNT4, BAG5, BANF2, BCL2A1, C11orf42, C1QTNF8, C7orf25, CALHM5,
CASP9, CCDC170, CD48, CEMIP2, CFAP119, CIMIP2B, CLEC12A, CLEC4D, COL8A1, COL9A2, CPLANE2, CRIP1, CSPP1, CST11, CTRC, CXCR4, CYB561, CYBB, CYP2C9, CYP4A22, DARS2, DIPK2B, DNAAF8, DND1, DOK7,
DRD2, DSG3, EDN3, EFCAB12, EFHB, EIF4A3, ELL2, ELOF1, F2, FAM13C, FBLN1, FBXO40, FBXO5, FGF6, FOXB2, FRMPD1, GABRB1, GDPD3, GGACT, GNRHR, GOLGA6B, GOLGA8H, GPR149, GPR83, GPRC5C,
HAO2, HBZ, HIGD1B, HRG, HRH1, HSPB9, HTR4, IER5L, IFIT2, IL11RA, IL16, INCENP, IRF5, ITGAX, KCNE4, KLK11, LGALS2, LLGL1, LMX1B, LOXL4, LPA, LPCAT1, LRRC38, LRRC56, LRWD1,
LVRN, LY6S, LYVE1, MAK16, MC5R, MEGF11, MEIS1, MID2, MIOX, MLN, MPPED1, MS4A5, MSX2, MYH13, MYH6, NBPF1, NCCRP1, NECAB2, NGFR, NLRC3, NLRP10, NLRP14, NOL7, NOTCH2NLB, NPAS4,
NPBWR1, NPFFR1, NPPA, NTSR2, OPRL1, OR10A2, OR2AT4, OR52E5, OR52N2, OR56A4, OSR2, OXT, PATE4, PCDHA6, PCDHA8, PCDHB9, PCDHGB2, PIK3R6, PITX2, PITX3, PLA2G2C, PLA2G4B, PLA2G4E, PNPLA1, POF1B,
POSTN, PRELP, PRR15L, PRSS55, QRSL1, R3HDM4, RAD21L1, RASL10A, RNF144A, RNF148, ROPN1L, RTL9, SCLT1, SCN4B, SDR16C5, SEMA3G, SERPINA1, SGPP2, SLC11A1, SLC16A14, SLC16A9, SLC22A10, SLC22A25, SLC34A2, SLC39A5,
SLC7A6OS, SMIM43, SMKR1, SNX9, SP6, SPACA9, SPATA17, SPDEF, SPDL1, SPDYE3, SPINK1, SPINK14, STK11IP, SUPT20H, SV2C, SYCP3, TBATA, TBC1D26, TBX3, TEKT1, TEX35, THEM5, TICRR, TLDC2, TM4SF1,
TMEM186, TMEM52B, TMPRSS15, TNFRSF18, TP73, TPPP3, TRIM15, TRPM1, TRPV2, TRPV6, TSHZ1, TSPAN19, TTLL13, TWIST1, U2AF1L4, UFD1, UTP15, UTS2B, VPS26B, WWC3, YIF1A, ZMYND11, ZNF14, ZNF467, ZNF605,
ZSCAN5B

Silenced gene: NQO1
